BRD-K86371068
Homo sapiens, Harmonizome dataset LINCS L1000 CMAP Chemical Perturbation Consensus Signatures

Set type: small molecule perturbation
Association: gene-small molecule associations by differential expression of gene following small molecule perturbation
Measurement: gene expression by L1000 assay

Increased expression (376):
MRPL12, NME1, PLOD3, UBE2S, ST3GAL4, GNAI2, ULBP1, CFAP70, TMED9, DNAJB2, NDUFS6, ARPC1B, MZT2A, POM121L2, TFPT, LAX1, NDUFA3, ESR2, GPS1, PRMT1, SNRPF, AP2S1, CASZ1, FAM76A, TMEM160,
RAB8A, TUBA3D, SLC35F6, TBC1D29P, RUVBL2, LMAN2, SLC45A2, ARHGEF10, CTDSPL, MICA, ERCC1, PRDM8, ACSM1, LRRFIP2, ATP6V0B, PCYT2, FGF21, CHRNG, CCDC57, ARMC7, CNTFR, ISOC2, POU2F2, PXMP2, CDHR5,
TGM3, P4HB, APEH, SYNGR2, NECAB3, EFNA2, MMP27, ALLC, KCNK7, SMARCD2, ACOT8, IMPDH2, SDHAP1, TECR, MAP4, SLC6A3, BICDL1, SCAMP2, SAP30BP, NUTF2, ARF5, FRMD4A, PRPF19, MGST2, COPG1,
LAMC3, DUS1L, JPT1, PACC1, CD151, CEP131, DDX39A, ACVRL1, PROCR, HNRNPL, ANXA2, NRBP1, R3HCC1, OBP2A, NDUFB7, PPM1G, ADRA2B, U2AF2, IKZF4, ATP6AP1, RALY, SMPD2, VDAC2, MYDGF, FBXW10B,
ACOT7, EMD, GLB1, ATAD3A, DCXR, RRP9, GNB2, TEX11, CNP, SDC1, HSPBP1, SIGLEC8, SHARPIN, CLPTM1, SLC16A3, RHOG, SLC25A10, RASSF7, MRPL23, EBNA1BP2, ZMAT5, NDUFC1, AVP, CDKN1A, LILRA4,
ARHGDIA, SLC13A4, SCAMP3, SLF2, NHP2, PAFAH1B3, NOCT, PRPF6, MAGEB2, TSEN34, SNAPC2, HAUS7, TBX10, LSM4, ELOVL1, YJU2, HS1BP3, FMO2, COLGALT1, GPR4, PCBD1, NOVA2, ZNF440, FES, COPS6,
CHRNB2, EDF1, LUZP2, KLHL28, RETREG2, TSR2, OR1A1, VPS11, POLR2J, RPL36, RABAC1, ATOX1, FAM174C, IFNB1, HNF1B, PTPA, KLK6, HCFC1R1, KLK8, GFER, FGF22, SLURP1, TOMM40, ZBTB24, DBP,
CCR8, RACK1, GFUS, ATP5MC1, NPY6RP, ILRUN, BLMH, UGCG, TAAR5, CENPX, POLDIP2, TYR, PFDN6, IFITM3, ARPC1A, SLC6A11, OR7C2, ANXA2P2, BAK1, MMP17, TMC7, EYA4, CDK16, TAF10, GPAA1,
PREX2, GMPPA, FABP5, GJA8, ADGRF1, CCL27, COX5A, FRS3, LOC202181, SNRNP40, CBX8, ATF6B, KLHL1, CSK, EDEM2, ALG3, MLANA, SIVA1, CNPPD1, PREP, CLN6, SLIRP, FSHB, ARL6IP4, GAMT,
NDUFAF3, GPX4, SAE1, TWF2, L1CAM, LAMTOR2, NT5C, PLA2G10, ABCF3, CNPY4, ARPC4, KLF6, LAGE3, GBA1LP, PSMD8, DHCR24, POLR2I, PRPF31, RBMXL2, KIF1C, PSAP, BAG1, CTNNA3, EIF4A3, MAPK3,
S1PR4, RAPGEF3, POLR2L, GTF2F1, SLC22A14, PHB1, PPP1CA, ZNHIT1, PSMD13, OASL, SPOCK2, NPHS1, GAA, CNGB3, ITPR2, NDUFS8, TAS2R13, ITPKC, ALOX15B, SIRT7, AEN, CIRBP, NFKBIE, SERPINA3, LIG1,
MT1E, TRAF3IP2, RPLP2, SNF8, NEU1, TNK1, FASN, TUBB6, NAPA, U2AF1, MAFG, SRM, ZNF205, ARMC9, SLC19A4P, PRSS50, GADD45GIP1, SLC35A2, ST7L, OGFOD3, NPBWR2, CDK5R2, TCAP, AGBL5, CACFD1,
SIL1, INSL6, CDC42EP4, OR3A2, POLR2E, TEX261, SERPINB13, UBTD1, EFCAB6, ANKHD1, UBE2M, EDN2, MICAL1, MVP, PDPK1, SNX17, HABP4, HSF2BP, MAP2K3, GATB, TRAT1, NCAPH2, ARHGEF1, HOXB1, VWF,
CD79B, POLD2, CCL21, TNFRSF13B, HSD3B2, RPL23AP32, GPR18, TMEM140, TSPAN14, IGF2BP1, RGR, CPNE1, TRH, AAMP, NFKBIB, ARFIP2, PHF7, CAMK1, KDELR1, FDXR, EXOSC1, CST3, TSPAN1, PLAAT2, BARX2,
NOSIP, SAT1, INCENP, SH2D2A, IL37, EMX1, SLC2A8, PPP6R1, NEFM, FUT2, TMEM74B, ARR3, FBL, CDCA4, NPM3, KLK7, THRAP3, CARS2, ADIPOR2, GPX1, TRMU, DNAH2, KCNE4, SAP18, PTPRH,
STIP1

Decreased expression (278):
RPS23 RPS18 RPL41 RPL23A RPL37A MAN1A2 ELK4 KLHL20 TNFAIP1 RPL39 STK38L RPLP0 RPS15 IFT74 THUMPD1 NEMF VPS54 RPS10 CLPX RPL21 LTN1 RPL6 STX6 BUB1B GPATCH2L
PPFIA4 RPS15A DENND4A JAK2 GSE1 ANKRD17 RPL31 NAT2 ZNF141 STX17 RAB28 CCNT2 TRIP11 STAM2 RIT2 WDR59 RPL32 GLS2 PAFAH1B1 DTWD1 RPS4X LAMA3 ADAM22 EXTL2 PNISR
PURG AGGF1 SRPK1 UBR2 ZNF84 IREB2 CYP39A1 RAB23 MAP2K4 DGKB TAT DBT SCAMP1 MLLT3 MSH3 BTN2A1 WDR19 RPL7A NF1 DVL3 CLCC1 AGR2 CASD1 AGAP1 PARP8
GNA14 UBE3A PCDHA2 FAM20B LCAT KCTD20 RPS27 ZNF74 KCNAB1 SULF1 ADGRE1 TRMT13 SKI ZMYM2 CLIC2 ORM1 RWDD3 DDX5 MXRA8 ZNF140 OPCML ZSCAN32 SLC35E2B TCTN1 RPL27
UBE2G1 MDFIC ZBTB1 CCL14 ZNF518A ITPR1 STRN3 FNBP1 PEX1 TOX3 OBSL1 PKN2 ETFA RCOR3 ATRX TP63 PSMD5 PRPSAP2 MR1 SMAD5 SLC22A1 CDK13 SNX27 SNX13 POLI
EXOC2 HAUS6 CROCCP2 SETD6 PSME3IP1 ACSM3 ZSWIM1 MARCHF7 SPP2 ATAD5 PAXIP1 RTF1 FAM149B1 AGO4 USP6NL ZNF235 USP25 KLRG1 APC MSANTD2 ZBTB3 KCNMB1 ZNF200 NAP1L3 ARGLU1
COLEC10 DNAJC24 ANKRA2 CHRDL1 RO60 NKX2-2 TRDMT1 DGLUCY ZNF37BP BCHE SLC25A40 GAL3ST4 BLTP3B CAT CEP97 DELE1 DCAF6 TRPC4 CCR1 GCNT1 MAP2K1 MTMR9 RALYL UPF3A TLE2
LMO7 ADAM23 PKD1 FUT9 TUBGCP4 GSAP HOMER1 RGN RPLP1 MTARC1 PENK MAP6D1 TCEAL9 TRIM24 ARSB TRAF5 TVP23B EEF1AKMT3 CSAD EDEM3 DNAJC16 FBXL5 AUTS2 RAB3GAP2 DCAF8
KAT6B CALB1 RFX7 MCM9 KLHL23 PGAP1 RNF111 WDHD1 NCOA1 NIN RPL17 CEP55 ATAD2B TSPYL4 BET1 DPY19L2P2 MN1 RPL30 SUV39H2 AP1AR MCTP1 SPAG16 CEP350 KCTD13 ZNF280D
ADAM12 ZC3H14 SEC63 MBIP MED14 NEUROD1 RPL9 CFAP74 CEBPD CDC27 TCEAL1 CAAP1 BTN3A2 GOSR1 KIAA0586 SEMG1 MANEA ZNF571 RPS24 MON2 METTL18 PDHX RPL34 KMT5B MARK1
MMP16 FPR2 EPM2A CRMP1 NAA35 ZNF107 PCID2 SCARA3 STK25 GNPDA1 UPF3B STEAP1 EFS RAB11FIP2 ABITRAM ANO1 CCNJ MPHOSPH8 YEATS4 MICU2 TRIM27 SNAPC5 RPS3A PAXBP1 KATNBL1
KLHL3 SLC35A1 ATAT1
